# trichostatin A-3643

Organism: Homo sapiens
Source: Harmonizome dataset CMAP Signatures of Differentially Expressed Genes for Small Molecules
Set type: small molecule perturbation
Association: gene-small molecule associations by differential expression of gene following small molecule perturbation
Measurement: gene expression by microarray

Increased expression (100):
- KIF21B (kinesin family member 21B)
- NAP1L3 (nucleosome assembly protein 1 like 3)
- MMD (monocyte to macrophage differentiation associated)
- MEF2C (myocyte enhancer factor 2C)
- GRK5 (G protein-coupled receptor kinase 5)
- SERPINI1 (serpin family I member 1)
- ANG (angiogenin)
- ELL2 (elongation factor for RNA polymerase II 2)
- H1-6 (H1.6 linker histone, cluster member)
- FSCN1 (fascin actin-bundling protein 1)
- BIRC3 (baculoviral IAP repeat containing 3)
- RASGRP2 (RAS guanyl releasing protein 2)
- ACSBG1 (acyl-CoA synthetase bubblegum family member 1)
- PIK3CD (phosphatidylinositol-4,5-bisphosphate 3-kinase catalytic subunit delta)
- BAIAP3 (BAI1 associated protein 3)
- TUFT1 (tuftelin 1)
- CYP46A1 (cytochrome P450 family 46 subfamily A member 1)
- GLDC (glycine decarboxylase)
- MARK4 (microtubule affinity regulating kinase 4)
- SERPINB5 (serpin family B member 5)
- RGL1 (ral guanine nucleotide dissociation stimulator like 1)
- NME5 (NME/NM23 family member 5)
- ASAP3 (ArfGAP with SH3 domain, ankyrin repeat and PH domain 3)
- STON1 (stonin 1)
- FKBP1B (FKBP prolyl isomerase 1B)
- EFNA3 (ephrin A3)
- DLX2 (distal-less homeobox 2)
- SIRT4 (sirtuin 4)
- SPOCK2 (SPARC (osteonectin), cwcv and kazal like domains proteoglycan 2)
- MAPK8IP3 (mitogen-activated protein kinase 8 interacting protein 3)
- AHNAK2 (AHNAK nucleoprotein 2)
- CLCN4 (Cl-/H+ antiporter 4)
- THEMIS2 (thymocyte selection associated family member 2)
- IFI6 (interferon alpha inducible protein 6)
- TBXA2R (thromboxane A2 receptor)
- GEM (GTP binding protein overexpressed in skeletal muscle)
- SLC17A7 (solute carrier family 17 member 7)
- RUNDC3B (RUN domain containing 3B)
- ANGPTL4 (angiopoietin like 4)
- SYNE3 (spectrin repeat containing nuclear envelope family member 3)
- SELENOP (selenoprotein P)
- DENND3 (DENN domain containing 3)
- ITGA3 (integrin subunit alpha 3)
- PMEL (premelanosome protein)
- PBXIP1 (PBX homeobox interacting protein 1)
- SERPINB9 (serpin family B member 9)
- PADI3 (peptidyl arginine deiminase 3)
- SAT1 (spermidine/spermine N1-acetyltransferase 1)
- ADM (adrenomedullin)
- CYLD (CYLD lysine 63 deubiquitinase)
- AQP1 (aquaporin 1 (Colton blood group))
- CRYBG2 (crystallin beta-gamma domain containing 2)
- DNAJC12 (DnaJ heat shock protein family (Hsp40) member C12)
- CXADR (CXADR cell adhesion molecule)
- CDKN2D (cyclin dependent kinase inhibitor 2D)
- EPOR (erythropoietin receptor)
- CES3 (carboxylesterase 3)
- SORBS1 (sorbin and SH3 domain containing 1)
- DNAI7 (dynein axonemal intermediate chain 7)
- GPR161 (G protein-coupled receptor 161)
- NRTN (neurturin)
- RNASE4 (ribonuclease A family member 4)
- NXN (nucleoredoxin)
- DHRS2 (dehydrogenase/reductase 2)
- FYN (FYN proto-oncogene, Src family tyrosine kinase)
- EFNB3 (ephrin B3)
- ULBP2 (UL16 binding protein 2)
- PKNOX2 (PBX/knotted 1 homeobox 2)
- ZCCHC14 (zinc finger CCHC-type containing 14)
- HEY1 (hes related family bHLH transcription factor with YRPW motif 1)
- CDK5R2 (cyclin dependent kinase 5 regulatory subunit 2)
- CCNA1 (cyclin A1)
- RND1 (Rho family GTPase 1)
- SLC30A3 (solute carrier family 30 member 3)
- TENT5C (terminal nucleotidyltransferase 5C)
- MAOA (monoamine oxidase A)
- IBA57 (iron-sulfur cluster assembly factor IBA57)
- ZNF204P (zinc finger protein 204, pseudogene)
- CYP26B1 (cytochrome P450 family 26 subfamily B member 1)
- PLAC1 (placenta associated 1)
- CSRP2 (cysteine and glycine rich protein 2)
- SYT11 (synaptotagmin 11)
- TUBA4A (tubulin alpha 4a)
- CELP (carboxyl ester lipase pseudogene)
- NES (nestin)
- GLRX (glutaredoxin)
- NEAT1 (nuclear paraspeckle assembly transcript 1)
- SH3GL3 (SH3 domain containing GRB2 like 3, endophilin A3)
- WDR19 (WD repeat domain 19)
- MAF (MAF bZIP transcription factor)
- TIMP3 (TIMP metallopeptidase inhibitor 3)
- CFAP69 (cilia and flagella associated protein 69)
- NIPAL3 (NIPA like domain containing 3)
- FAM13A (family with sequence similarity 13 member A)
- MRTFA (myocardin related transcription factor A)
- RPL3L (ribosomal protein L3 like)
- RGS2 (regulator of G protein signaling 2)
- CEP112 (centrosomal protein 112)
- TBC1D2 (TBC1 domain family member 2)
- ST3GAL5 (ST3 beta-galactoside alpha-2,3-sialyltransferase 5)

Decreased expression (100):
- TTC31 (tetratricopeptide repeat domain 31)
- PRR15L (proline rich 15 like)
- UBXN8 (UBX domain protein 8)
- ST6GALNAC2 (ST6 N-acetylgalactosaminide alpha-2,6-sialyltransferase 2)
- LY6G5C (lymphocyte antigen 6 family member G5C)
- ERBIN (erbb2 interacting protein)
- S100A9 (S100 calcium binding protein A9)
- NFKB1 (nuclear factor kappa B subunit 1)
- SLC27A3 (solute carrier family 27 member 3)
- RASGRP1 (RAS guanyl releasing protein 1)
- P2RY6 (pyrimidinergic receptor P2Y6)
- POGK (pogo transposable element derived with KRAB domain)
- YJU2 (YJU2 splicing factor homolog)
- LANCL2 (LanC like glutathione S-transferase 2)
- UBTF (upstream binding transcription factor)
- BRINP3 (BMP/retinoic acid inducible neural specific 3)
- IRX5 (iroquois homeobox 5)
- TLCD3A (TLC domain containing 3A)
- SRSF4 (serine and arginine rich splicing factor 4)
- CBFA2T3 (CBFA2/RUNX1 partner transcriptional co-repressor 3)
- ZNF329 (zinc finger protein 329)
- COA7 (cytochrome c oxidase assembly factor 7)
- ZNF668 (zinc finger protein 668)
- RNF146 (ring finger protein 146)
- FJX1 (four-jointed box kinase 1)
- KMT5B (lysine methyltransferase 5B)
- KLF3 (KLF transcription factor 3)
- ZNF16 (zinc finger protein 16)
- METTL8 (methyltransferase 8, tRNA N3-cytidine)
- SARS2 (seryl-tRNA synthetase 2, mitochondrial)
- GMEB1 (glucocorticoid modulatory element binding protein 1)
- SLC6A14 (solute carrier family 6 member 14)
- CYP26A1 (cytochrome P450 family 26 subfamily A member 1)
- MCM9 (minichromosome maintenance 9 homologous recombination repair factor)
- ZIC1 (Zic family zinc finger 1)
- MICALL1 (MICAL like 1)
- RARS1 (arginyl-tRNA synthetase 1)
- MCOLN3 (mucolipin TRP cation channel 3)
- CTDSP1 (CTD small phosphatase 1)
- CNNM1 (cyclin and CBS domain divalent metal cation transport mediator 1)
- ZNHIT2 (zinc finger HIT-type containing 2)
- PLCB3 (phospholipase C beta 3)
- ERMAP (erythroblast membrane associated protein (Scianna blood group))
- GTF2I (general transcription factor IIi)
- TRPS1 (transcriptional repressor GATA binding 1)
- TCTN2 (tectonic family member 2)
- PRICKLE3 (prickle planar cell polarity protein 3)
- RPS6KA4 (ribosomal protein S6 kinase A4)
- DEPDC1 (DEP domain containing 1)
- DEAF1 (DEAF1 transcription factor)
- ZNF692 (zinc finger protein 692)
- WDR82 (WD repeat domain 82)
- TRIM8 (tripartite motif containing 8)
- KAT6B (lysine acetyltransferase 6B)
- SBNO2 (strawberry notch homolog 2)
- BATF (basic leucine zipper ATF-like transcription factor)
- SREK1 (splicing regulatory glutamic acid and lysine rich protein 1)
- STC2 (stanniocalcin 2)
- ADNP (activity dependent neuroprotector homeobox)
- CTCF (CCCTC-binding factor)
- KPTN (kaptin, actin binding protein)
- ZHX2 (zinc fingers and homeoboxes 2)
- ADGRA3 (adhesion G protein-coupled receptor A3)
- SETD1B (SET domain containing 1B, histone lysine methyltransferase)
- NPY1R (neuropeptide Y receptor Y1)
- FAM30A (family with sequence similarity 30 member A)
- TRIB3 (tribbles pseudokinase 3)
- DKK1 (dickkopf Wnt signaling pathway inhibitor 1)
- VRK2 (VRK serine/threonine kinase 2)
- INHBB (inhibin subunit beta B)
- NUDT15 (nudix hydrolase 15)
- ZFP69B (ZFP69 zinc finger protein B)
- EGR3 (early growth response 3)
- GPR87 (G protein-coupled receptor 87)
- XBP1 (X-box binding protein 1)
- PHLDA3 (pleckstrin homology like domain family A member 3)
- SNHG20 (small nucleolar RNA host gene 20)
- LINC00115 (long independently transcribed non-coding RNA 115)
- KEAP1 (kelch like ECH associated protein 1)
- REV1 (REV1 DNA directed polymerase)
- SEMA4A (semaphorin 4A)
- DHX35 (DEAH-box helicase 35)
- ZNF787 (zinc finger protein 787)
- IRS1 (insulin receptor substrate 1)
- PPRC1 (PPARG related coactivator 1)
- USF2 (upstream transcription factor 2, c-fos interacting)
- SLC35C1 (solute carrier family 35 member C1)
- TRIM16 (tripartite motif containing 16)
- MSL1 (MSL complex subunit 1)
- DFFB (DNA fragmentation factor subunit beta)
- DSCAM (DS cell adhesion molecule)
- SEMA4C (semaphorin 4C)
- FOXD1 (forkhead box D1)
- ACKR3 (atypical chemokine receptor 3)
- CALHM2 (calcium homeostasis modulator family member 2)
- SP1 (Sp1 transcription factor)
- TSKU (tsukushi, small leucine rich proteoglycan)
- MEPCE (methylphosphate capping enzyme)
- ZMIZ1 (zinc finger MIZ-type containing 1)
- ASPSCR1 (ASPSCR1 tether for SLC2A4, UBX domain containing)
